Set: Genes Up-Regulated In Cysteamine Treated STHdhQ111 Vs Control GSE129143
Species: Homo sapiens
Database: Enrichr library HDSigDB Human 2021
Study: GSE129143
Set type: gene signatures collected for Huntington's disease research
Resource: https://www.hdinhd.org/

Genes (131):
AHSA2P, ALG5, ANKRD12, ANP32A, ANP32B, ANP32CP, ANP32D, ASF1A, ASS1, ATXN10, BAIAP2, BANF1, BAX, BCAP31, BLVRB, BNIP1, BRIX1, BTG1, CAVIN3, CCL15, CCL23, CCNO, CD80, CD81, CDC16,
CDC26, CDC34, CDK2AP2, COMT, COX8A, CRIP2, CTSL, CTSV, CYB5A, DAD1, DDIT4, DNAJC9, DTD2, ECI1, EEF1AKMT4, EFEMP2, EGR3, EIF3D, ELOB, EMP3, ENO3, EOLA1, EOLA2, ESD, F3,
FAHD1, FAM229B, FETUB, FOSL1, FTH1, FTL, FXYD5, GDF15, GGNBP2, GJA1, GSDME, GSTM1, GSTM2, GSTM5, GSTO1, GSTP1, HAUS7, HM13, HNRNPA1, HNRNPA1L2, HNRNPA1L3, HNRNPA3, HOXB8, IER3, IGFBP3,
IL1RN, INSYN1, KAT8, KCNN4, KCNQ1OT1, LGALS1, LLPH, LUC7L3, LY96, MFAP5, MGST2, MMP19, MPHOSPH8, MRPL54, MRPS6, MTAP, MTERF4, NACA, NDUFAB1, NGF, NQO1, NRADDP, NSRP1, NUDT9, PCDHGC4,
PCOLCE, PDGFA, PDLIM7, PGRMC1, PLAUR, PPARG, PPIA, PPIB, PPP1R18, PRDX6, PRL, PTP4A3, RAMP3, RBM25, RPL10A, RPS16, RPS19, SIVA1, SLC29A1, SPP1, SSU72, TAGLN2, TMBIM4, TMED1, TMEM134,
TMEM265, UGT1A6, VAMP5, VIM, VPS25, ZNF706
